# CPC006 A375 24H-mst- 312-11.1

Organism: Homo sapiens
Source: Enrichr library LINCS L1000 Chem Pert
Set type: genes differentially expressed after treatment with a drug or compound
Resource: https://clue.io/

Up-regulated or higher (166):
ABCF2, ABI2, ABI3BP, ACTG1, ADAMTS7, ADCY2, AFF1, AFP, AGO4, AKAP13, AKR1B1, AKT1, ALDH3A1, ALDH7A1, ALG8, AMPD3, ANKRD2, ANKRD26, ANP32A, ANXA2P1, APOE, AQP1, ARHGAP33, ARHGAP35, ARHGEF3,
ARSD, ASAP2, ASMTL-AS1, ASRGL1, ATP11A, ATP2B1, ATP5F1D, AURKA, BAP1, BIK, BRD3OS, BTBD8, CALM3, CALU, CAPN10, CAT, CBLL1, CCDC30, CCDC6, CCDC91, CCL25, CCND1, CCND2, CCR9, CDC40,
CDC42EP1, CDC5L, CDH3, CDK12, CDKN2D, CEP104, CEP76, CHD8, CHEK1, CHMP4A, CHRNA9, CMAS, COL4A6, CPD, CRX, CTBP2, CYLD, CYSLTR2, DDB1, DDX28, DDX31, DECR2, DGAT1, DOCK6, DR1,
DTNA, DTX2, DUSP3, DYRK2, EI24, EPOR, FAM13B, FAM174C, FKSG49, FOXG1, FOXRED2, GABRA3, GABRB3, GON4L, GPC4, GPR176, GPSM3, GREM2, GUCY1B1, GUF1, GZMA, H4C4, HADH, HAVCR1, HEATR1,
HEMK1, HIC2, HLF, HNF4G, HNRNPAB, HUS1, IGHM, IPO7, ITGA4, ITGB1, ITGB3BP, ITGB5, JPT2, KBTBD2, KDM4B, KIF5C, KRT10, LAMA2, LRRC15, MAP3K7, MAPRE3, MARS1, MLEC, MLX, MTCL1,
MTERF3, NOSIP, NOX4, NPR1, NQO2, NR0B1, NR0B2, NR3C1, NTRK2, OAT, OR7A5, PGGT1B, PGRMC1, PLCE1, PLK1, PPCS, PPP1R14B, PPP2R5D, PSG1, PSMG1, RAB11A, RBKS, SCYL3, SMC1A, SMNDC1,
SSBP2, TALDO1, TANC2, TAOK1, TAX1BP1, TBC1D1, TBC1D9B, TCERG1, TCP10L3, TFEB, TGFB2, UBQLN2, UBTD1, UTP14A, YIPF1, ZNF512B

Down-regulated or lower (152):
AAGAB, ABCC3, ABCD1, ACKR4, ACO2, ACTR5, ADAMTS2, ADAMTS6, ADCY2, ADD3, ADGRB1, ADGRB3, ADSS2, AIMP2, AKAP9, ALDH6A1, ALDOB, AOAH, AP5S1, APAF1, APLNR, APOC4, APPBP2, ARFIP1, ARHGAP15,
ARHGAP33, ARHGEF2, ARMCX6, ASGR2, ATF7IP, ATP5MJ, ATP5PB, ATP6V0E1, ATP6V1D, BAHD1, BRCA2, BRF1, BTN3A1, CACFD1, CACNA1S, CADM4, CALM1, CALM3, CALML5, CAMK2B, CAMSAP2, CAND2, CCZ1, CD320, CD84,
CD86, CDH8, CHL1, CLIC3, CLIC4, CNN3, CNTNAP1, COG4, COL10A1, COL18A1, COL4A1, COL4A3, COL4A6, COLEC11, COPB2, CPNE6, CSF2RA, CSGALNACT2, CTNNA1, CTSE, CYP2C9, CYP2D6, DAG1, DAXX, DENR,
DKC1, DMAC2, DNAH3, DNAJB6, DNAJC1, DSC2, DYNLL1, EBP, EFCAB14, EGR1, EHD1, EPB41L1, EPHA4, ERN1, ETF1, ETFB, ETV5, FAM53B, FBXO38, FCAR, FGFR2, FGFR3, FPGS, FXR1, GAPDH,
GAS7, GBE1, GP2, GPATCH3, GRIN1, GSDME, HBB, HGSNAT, HMG20B, HPCAL1, HROB, HSD17B12, HSPA1A, HSPA4, HSPH1, ID4, IDH2, ITGAE, ITGB5, KCND3, KIFBP, MAMLD1, MAN2B1, MELK, METTL4,
NGRN, NOC2L, NPEPL1, NRAS, NREP, NRG1, NT5DC2, NUP93, OXCT1, PHGDH, PIERCE1, PIK3R3, PPID, PPM1B, PRMT2IP, PTK2, RADX, RPA1, RPAP1, RPN1, RUVBL1, SMARCA4, SNHG20, TCEA2, TFDP1,
TIMM17B, TMEM259
